# CPC006 HT29 6H-BRD-K81473043-0.35

Organism: Homo sapiens
Source: Enrichr library LINCS L1000 Chem Pert
Set type: genes differentially expressed after treatment with a drug or compound
Resource: https://clue.io/

Up-regulated or higher (43):
AKAP8L, AKAP9, ASGR2, BSPRY, CLN3, CNGB3, CTSS, DICER1, DMWD, HSP90B1, HSPH1, IGHM, MELK, MPC2, NREP, PHGDH, PLP1, PLS3, PLSCR2, PLXDC1, PLXNB1, PODXL, POLG2, POLR3F, PRX,
PTK2B, RFPL2, RFX1, RITA1, RNASEH2A, RPL31, SLC29A1, SLC30A10, SLC38A6, SLC38A7, SPINK2, SQLE, SRGN, SRPK3, STIMATE, TMEM258, UBE2L6, ZNF586

Down-regulated or lower (17):
- AMDHD2 (amidohydrolase domain containing 2)
- ATP2B1 (ATPase plasma membrane Ca2+ transporting 1)
- BHLHE40 (basic helix-loop-helix family member e40)
- BMP7 (bone morphogenetic protein 7)
- CAPNS1 (calpain small subunit 1)
- CARMIL1 (capping protein regulator and myosin 1 linker 1)
- CCR9 (C-C motif chemokine receptor 9)
- COPS7B (COP9 signalosome subunit 7B)
- CYP2A7 (cytochrome P450 family 2 subfamily A member 7)
- DDIT4 (DNA damage inducible transcript 4)
- DTNA (dystrobrevin alpha)
- EPB41L1 (erythrocyte membrane protein band 4.1 like 1)
- FAM149B1 (family with sequence similarity 149 member B1)
- HAVCR1 (hepatitis A virus cellular receptor 1)
- NOS3 (nitric oxide synthase 3)
- RAC2 (Rac family small GTPase 2)
- SMNDC1 (survival motor neuron domain containing 1)
